Genes Up-Regulated In R6/1 Poor Vs R6/1 Good GSE135057
Mus musculus, Enrichr library HDSigDB Mouse 2021

Study: GSE135057
Set type: gene signatures collected for Huntington's disease research
Resource: https://www.hdinhd.org/

Genes (110):
Adgrg1, Aifm3, Apba1, Asic2, Bri3bp, Cacna1g, Camk1g, Canx, Capn5, Cbarp, Cbln2, Cdh19, Cdkn1a, Cep170b, Chl1, Clip2, Cntnap4, Coro2a, Cotl1, Csdc2, Dcaf12l1, Dscam, Elavl2, Fam199x, Farp1,
Fgfr3, Fhod3, Frmpd1, Frmpd3, Fxyd6, Gabra1, Gfra2, Gjb6, Glra3, Gpx3, Hapln4, Hif3a, Hmga1, Hsp90b1, Htr1a, Hunk, Impact, Iqsec3, Itpk1, Lfng, Lnx1, Lrrc58, Ly6h, Mdga1, Megf6,
Mgat4c, Minar2, Myl12b, Ndn, Ndufb1, Notch4, Nrxn2, Olfm2, Pak3, Paqr8, Pcdh8, Pcsk1n, Pdgfra, Plcxd2, Plxna1, Plxnc1, Pnpla2, Podxl2, Pou3f2, Ptges3, Rab27b, Rab8b, Raph1, Rasgrf2, Rere,
Rgs17, Scai, Sdc3, Sdc4, Sema3c, Sertm1, Sgpp1, Sgsm1, Shd, Shisa6, Slc24a3, Slc25a18, Slc2a1, Slc5a3, Slit1, Smarcc2, Smim10l1, Sncb, Sulf2, Sult1a1, Tbc1d9, Tkt, Tmem196, Tmem200a, Tmf1,
Tmod2, Tox, Tox2, Tppp3, Traf3, Tsc22d3, Vwa5b1, Wdr1, Zbtb16, Zfp57
